Organism: Homo sapiens
Source: Harmonizome dataset Tahoe Therapeutics Tahoe 100M Perturbation Atlas
Set type: drug perturbation
Association: gene-drug perturbation associations by differential expression of gene following drug perturbation
Measurement: gene expression by RNA-seq

Increased expression (100):
HSP90AB1, GBE1, FTL, KYNU, CXCL8, PABPC1, FAM13A, FNDC3B, SLC7A11, CENPF, SAMD4A, HELZ, EEF2, HUWE1, HIVEP2, MAP4K4, ZSWIM6, UBA6, SLC2A3, YBX1, MBNL1, TRA2A, HDAC9, CEP128, HNRNPA1,
PPFIBP1, NEDD4L, TRIO, VMP1, PRKDC, MTHFD2, BRD2, ABL2, TXNIP, NAMPT, DGKD, CD55, NEDD4, TPM3, MSN, ARIH1, ANKRD28, HSPD1, NAV2, AKAP9, SUCO, CHD1, HSP90AA1, ANLN, PPP1R15A,
NPM1, SMG1, WAC, DIAPH3, HYCC1, TOP2A, VPS13B, ATP2B1, TFG, METTL15, NFAT5, FXR1, FTH1, GLS2, TXNRD1, WNK1, SYNE2, WDPCP, PHF21A, KPNA4, ZBTB38, ATP13A3, OR51B5, SNX13, PPP6R3,
SLC38A2, SLC2A13, CNOT1, SQSTM1, ALCAM, MYOF, CCDC102B, ZCCHC7, HNRNPDL, BIRC3, ATP11B, MCTP1, TAF1D, PHIP, PHC3, GPATCH2L, EIF4G2, ZNF638, RRM2, MAP1B, TPX2, HILPDA, ESYT2, EFNA5, TSC22D2

Decreased expression (100):
- TMSB10 (thymosin beta 10)
- FN1 (fibronectin 1)
- NALF1 (NALCN channel auxiliary factor 1)
- HLA-B (major histocompatibility complex, class I, B)
- AHNAK (AHNAK nucleoprotein)
- IGFBP3 (insulin like growth factor binding protein 3)
- HSPA5 (heat shock protein family A (Hsp70) member 5)
- COL6A3 (collagen type VI alpha 3 chain)
- VIM (vimentin)
- ASPH (aspartate beta-hydroxylase)
- ZC3HAV1 (zinc finger CCCH-type containing, antiviral 1)
- HSP90B1 (heat shock protein 90 beta family member 1)
- TGFBI (transforming growth factor beta induced)
- GRB10 (growth factor receptor bound protein 10)
- SEMA5A (semaphorin 5A)
- SDK1 (sidekick cell adhesion molecule 1)
- TPM4 (tropomyosin 4)
- TPT1 (tumor protein, translationally-controlled 1)
- ANTXR2 (ANTXR cell adhesion molecule 2)
- IGF2 (insulin like growth factor 2)
- KCNMA1 (potassium calcium-activated channel subfamily M alpha 1)
- MT2A (metallothionein 2A)
- COL5A1 (collagen type V alpha 1 chain)
- S100A6 (S100 calcium binding protein A6)
- LOX (lysyl oxidase)
- TIMP3 (TIMP metallopeptidase inhibitor 3)
- IGFBP5 (insulin like growth factor binding protein 5)
- SEMA3A (semaphorin 3A)
- P4HA2 (prolyl 4-hydroxylase subunit alpha 2)
- HLA-C (major histocompatibility complex, class I, C)
- GNB1 (G protein subunit beta 1)
- CALD1 (caldesmon 1)
- RABGEF1 (RAB guanine nucleotide exchange factor 1)
- IQCJ-SCHIP1 (IQCJ-SCHIP1 readthrough)
- CCND1 (cyclin D1)
- GNAS (GNAS complex locus)
- CAPN2 (calpain 2)
- PRSS23 (serine protease 23)
- EXT1 (exostosin glycosyltransferase 1)
- LMAN1 (lectin, mannose binding 1)
- CAVIN1 (caveolae associated protein 1)
- STC1 (stanniocalcin 1)
- TIMP1 (TIMP metallopeptidase inhibitor 1)
- LRRFIP1 (LRR binding FLII interacting protein 1)
- WSB1 (WD repeat and SOCS box containing 1)
- CD44 (CD44 molecule (IN blood group))
- NDRG1 (N-myc downstream regulated 1)
- HLA-A (major histocompatibility complex, class I, A)
- ZNF804A (zinc finger protein 804A)
- BACE2 (beta-secretase 2)
- CLMP (CXADR like cell adhesion molecule)
- NRXN3 (neurexin 3)
- INHBA (inhibin subunit beta A)
- RPL35A (ribosomal protein L35a)
- ITGA2 (integrin subunit alpha 2)
- OSMR (oncostatin M receptor)
- LOXL2 (lysyl oxidase like 2)
- NAV3 (neuron navigator 3)
- TMEM158 (transmembrane protein 158)
- PTGS2 (prostaglandin-endoperoxide synthase 2)
- CALU (calumenin)
- RPS24 (ribosomal protein S24)
- ENO1 (enolase 1)
- B2M (beta-2-microglobulin)
- DDX5 (DEAD-box helicase 5)
- MACF1 (microtubule actin crosslinking factor 1)
- PXDN (peroxidasin)
- RPL34 (ribosomal protein L34)
- COL6A2 (collagen type VI alpha 2 chain)
- AGAP1 (ArfGAP with GTPase domain, ankyrin repeat and PH domain 1)
- KCNQ5 (potassium voltage-gated channel subfamily Q member 5)
- NAV1 (neuron navigator 1)
- GARS1 (glycyl-tRNA synthetase 1)
- PLEC (plectin)
- MYLK (myosin light chain kinase)
- BMPR2 (bone morphogenetic protein receptor type 2)
- SLC14A1 (solute carrier family 14 member 1 (Kidd blood group))
- CYP1B1 (cytochrome P450 family 1 subfamily B member 1)
- IL1RAPL1 (interleukin 1 receptor accessory protein like 1)
- S100A10 (S100 calcium binding protein A10)
- COL12A1 (collagen type XII alpha 1 chain)
- LMNA (lamin A/C)
- NPAS2 (neuronal PAS domain protein 2)
- TMEM132B (transmembrane protein 132B)
- OXR1 (oxidation resistance 1)
- CD63 (CD63 molecule)
- EMP1 (epithelial membrane protein 1)
- ITGA3 (integrin subunit alpha 3)
- DTNA (dystrobrevin alpha)
- PMAIP1 (phorbol-12-myristate-13-acetate-induced protein 1)
- ZBTB20 (zinc finger and BTB domain containing 20)
- PYGL (glycogen phosphorylase L)
- DHRSX (dehydrogenase/reductase X-linked)
- FAM20C (FAM20C golgi associated secretory pathway kinase)
- IGF2BP3 (insulin like growth factor 2 mRNA binding protein 3)
- DST (dystonin)
- SOX5 (SRY-box transcription factor 5)
- PLOD2 (procollagen-lysine,2-oxoglutarate 5-dioxygenase 2)
- DMD (dystrophin)
- FKBP10 (FKBP prolyl isomerase 10)

Gene set: Mitoxantrone (dihydrochloride)_H4
Mitoxantrone (dihydrochloride) perturbation in H4 cell line (Tahoe Therapeutics)
